Organism: Mus musculus
Source: Enrichr library Gene Perturbations from GEO
Set type: genes differentially expressed after knockdown, knockout, mutation or overexpression of the named gene
Resource: http://www.ncbi.nlm.nih.gov/geo/

Up-regulated or higher (361):
Pebp1, Col4a2, Pcsk1, Nucb1, Ctbp1, Ywhab, Dusp1, Cd81, Mrfap1, LOC100503721, Aire, Cdk2ap1, Smim48, Ogfod3, Spock1, Tmbim6, Vip, Pappa2, Cfl1, Ppp2ca, St6gal1, Nkx2-2, Sar1a, Cnn3, Crip2,
Scpep1, Pkd2, Ffar2, Madd, Hpcal1, Mpp3, Slc25a3, Tmem176a, Pls3, Vdac3, Nckap1, Fabp2, Col3a1, Nap1l5, Hmgn2-ps1, Ces2c, Calr, Plac8, Gabarapl1, Upf3b, Igsf1, Prkar1a, Ly6c1, Vcp, Wfs1,
Pam, Fabp1, Noct, Lypd8l, F13a1, Mdh2, Tmem50a, Sertad4b, Gsto1, Mapk10, Tubb2b, Arl3, Tdg, Ppa1, Scg3, Col4a1, Gapdh, Rtraf, Saraf, Ugdh, Eif1, Bgn, Snap47, Idh1, Pnma8a,
Sh3gl2, S100a6, 1810009J06Rik, Crip1, Ubald2, Snx17, Cstb, Atp6ap2, Eef2, Sdf2, Slc25a4, Tuba1b, Sprr2a1, Syt13, Polr2b, Snap25, Pgd, Dynlt1a, Hint1, Actg1, Fstl1, Matn2, Ndrg4, Pgk1, Asb4,
Chgb, Ier3, Zfp516, Dstn, Atp1b1, Hcfc1r1, Myadm, Creb3l2, Grn, Pcsk1n, Psmd14, Abraxas2, Hsp90b1, Bex1, Col6a2, B3galnt1, BC094435, Dnpep, Ramp2, Ntan1, Map1lc3a, Lgals4, Rpl10, Fev, Atp6v0e,
Brk1, Ndn, Dpysl2, Fkbp9, Bex3, Txnip, Nme1, Tubb2a, Prss2, Sgpp2, Cep170b, Syt11, Isl1, Tbcd, Chga, Vps28, Tomm6, Spp1, Psma5, Alpi, Fos, 9430025N12Rik, Ppp2r1a, Ap2m1, Cttn,
Psmb5, Synpr, Fnta, Pxdn, Tnfrsf1a, Cd200, Psmd1, Sptan1, Apoa1, Nbdy, C78339, Cyp3a11, Armcx2, Gm6788, Cplx1, Reg2, Gcg, Iapp, Fat1, Hspa8, Cisd1, Gm16374, Epas1, Gaa, Slc25a1,
G6pc2, Ppy, Atp6ap1, Calm2, Stmn2, Gde1, Ank, Inpp5f, Tmem176b, Serpinb6a, Slc39a7, Eef1a1, Pkm, Pigp, Acly, C030034E14Rik, Ywhae, Cd151, Sez6l2, Hsbp1, Ptprf, Tac1, Pfn2, Ndufa12, Cct2,
Ctnna1, Eid1, Trim35, Aplp1, Anxa5, Rnaset2b, Gga2, Prdx1, Spc25, Hsd17b11, Lrp11, Tspan3, Kdr, Tsc22d1, Laptm4b, Fbp1, Srp14, Vdac2, Col6a1, Psmb4, Amy2a4, Npc2, Pgam1, Serpine2, Sumo1,
Slc40a1, Ctsl, Gm9790, Itm2c, Gcsh, Uqcrc1, App, Epcam, Grp, Hhex, Smarca2, Tceal1, Ubr4, Ywhaq, Polr2g, Eif3f, Akr1a1, Tmem130, Aldoa, Rab6a, Lamp1, Calm1, Atp5mc3, Gnas, Npy,
Man1c1, AK010878, Dner, Atp6v0c, Ly6a, Pcsk2, Atp5pf, Retreg2, Akr1c19, Cyb561, Zwint, Pnma8b, Sst, Cryba2, Atp6v0e2, Ndufs6, Cops9, Ndufc2, Sod1, Nbr1, Apmap, Tmed3, Cdh17, Ttr, Atp5mk,
D430019H16Rik, Rpl36al, Nefl, Bex2, Papss2, Fam120aos, Tecr, Slc37a4, Bhlhb9, Dad1, Stmn1, Tprg1l, Arhgdia, Tgoln2, P4hb, Aldh9a1, Psmb7, Basp1, Pdk4, Cox6b1, Rbp4, Cycs, Pdcd6, Flot2, Maged1,
Stmn3, Uba52, Shisa5, Serping1, Fh1, Pom121, Resp18, Tcp1, Nell1, Egr1, Emc10, Igsf5, Reg3g, Naa20, Gdi1, Itm2b, Fhip2b, Ap1m1, Acat2, Macroh2a1, Col1a1, Sparc, Elp2, B2m, Timm23,
Pmp22, Cct3, Hexa, Tspyl3, Arhgap36, Dynll1, Gpx3, Atp9a, Gnai2, Rpn1, Dcaf13, Pyy, Calml4, Atp6v0d1, Scg2, Ins2, Gns, Mocs2, Atxn10, Vgf, Capns1, Atp5pd, Stx16, Uqcrb, Zcchc12,
Gm5526, Slc10a4-ps, Ehd4, Atp5f1b, Cldn7, Cog7, Gm13430, Sqle, Lypd8, Col1a2, Atp5f1a

Down-regulated or lower (239):
Sypl1, Mt2, Rpl13a, Cdhr1, Apoo, Spcs2, LOC100504949, Rpl15, Nars1, Rnase4, Slc4a1, Tmed11, Pycr1, Dsp, Cela3b, Ero1b, Gm10269, Ifrd1, Trp53inp1, Ahsp, Qdpr, Cldn13, Gp2, Ap3s1, Arfgef3,
GM6453, Ctnnb1, Ubxn2a, Gm19579, Asns, Larp1, Tmem97, Neat1, Dnajb9, Tram1, Reg3b, Smim14, Ftl2-ps, Rpl39-ps1, Reg3d, Xbp1, Reg1, Glrx5, Cel, 1810073G21Rik, Btg1, Cpa2, Spcs3, Zg16, Serpini2,
Rpl17-ps10, Hba-a2, Tmx1, Serinc3, Degs1, Pnliprp1, Aldh1a7, Spta1, Pla2g1b, Magt1, Lgalsl, Herpud1, Rpl36a, Defb1, Derl3, Rap1a, LOC100044627, Gm4076, Pcbd1, Rplp0, Rhoq, Hnrnpa3, Pcna, Sgk1, Erdr1x,
Plcxd2, Tent5c, Krtcap2, Psat1, Ctse, Hbb-b1, Rps26, Slco1a6, Cited2, Prdx4, Ubb-ps, Klk1, Tvp23b, H2az1, Fmnl2, Gad1, Rpl32, LOC100048552, Slc2a2, Gjd2, Igkv8-30, Sycn, Ucn3, Atp5pb, Rpl23a,
Ddc, Bnip3, Gm8225, Gpx1, Slc30a8, Emb, Gnmt, Nipal1, Vtn, Rgs2, Gga1, 3930401B19Rik, Reg3a, Lifr, Odc1, Spcs1, Ddx3x, Defa-rs2, Mt1, Yipf6, Dek, Rps27l, Chordc1, Cckar, Golga7,
Olfm4, Rplp1, Rps14, Dap, Rpl22l1, Rida, Tff2, Serinc1, Rps12, Pdia2, Selenot, Cela2a, Prss3, Cacybp, Malat1, Cnih1, Rrs1, Prss1, Pde3b, Ids, Gm13363, Klk1b9, 1810028F09Rik, Cela1, Hacd1,
Gm11847, Zfp871, Sel1l, Mki67, Lcmt1, Adh1, Kdm1b, Igkv6-23, Rps2, Rps7, Chaserr, Rps4x, Rpl35, Rpl31-ps12, Exph5, Jchain, Kdm2b, Ptf1a, Klf9, Aldh1a1, Fkbp1b, Rpl34, Rpl37a, Ins1, Ahcy,
Pnlip, Elovl5, Iglc2, Prss3b, Selenop, Mcfd2, Tspan13, Rnase1, Cox6a1, 9530006C21Rik, Tmed9, Gnai1, Tmem263, Dmbt1, Rrm2, Fndc3a, Ppib, Hmgn3, Rps23, Emc2, Neurod1, Ssr3, Gatm, Spink1, Clps,
Aldh1l2, Rrbp1, Ghr, Cuzd1, Clk1, Ctrc, Rhag, AW549877, Ggh, Pnliprp2, Actr3, Tmed6, Serp1, Cd24a, Arfip1, Arf4, Iglc3, Ppp1cb, Ube2e1, Sec61g, Ftl1, Alas2, Edem3, Rhd, Rps16-ps2,
Ivns1abp, Pah, Ctrl, Srsf5, Pcnp, Muc1, Chac1, Selenos, Aqp12, Vbp1, Sh3bgrl, Ca2, Kctd12, Hnrnpa2b1

Gene list: Aire Ectopic expression - (transgenic AIRE overexpression) mouse GSE12073 sample 1173
Study: GSE12073
